Set: CRCGN017_MCF10A.TP53.M_24H:F14
Species: Homo sapiens
Database: Harmonizome dataset Carcinogenome Chemical Perturbation Carcinogenicity Signatures
Description: l-ascorbic acid 33.66 um perturbation at 24 h in MCF10A.TP53.M (Carcinogenome)
Set type: small molecule perturbation
Association: gene-small molecule perturbation associations by differential expression of gene following small molecule perturbation
Measurement: gene expression by L1000 assay

Increased expression (11):
ADGRE5 ST3GAL5 CNRIP1 PPARG SLC37A4 DNAJB2 KCTD5 AGR2 LGMN DNAJB1 PLEKHJ1

Decreased expression (6):
KRT14 TES PPP2R5E HTRA1 EIF5 TENT4A
